Organism: Homo sapiens
Source: Enrichr library L1000 Kinase and GPCR Perturbations
Set type: genes differentially expressed after knockdown, knockout, mutation or overexpression of the named gene
Resource: https://clue.io/

Up-regulated or higher (300):
ZBED4, TLX1, IKZF4, PRKCQ, PDCD6, SOX4, OR1A2, NR1I2, OR1F2P, ZNF141, SPIN2A, CEACAM4, MBOAT7, NR6A1, ZNF33B, RPL13, SSX7, CYP4A22, FN3K, FGF21, MED14, ZNF202, SPATA6L, USP6NL, ZFHX2,
HRG, MUC3A, TCF20, NCR2, APC2, PCDHA9, TJAP1, ASB4, H6PD, HINFP, PICK1, RPS13, GPR12, MTMR8, VEZT, SCN4A, LRAT, PDGFB, KRT38, FBXO46, ATXN8OS, APC, ZNF518A, LCN1, GBX1,
CEP83, GCK, PRDM5, FBXL18, MAPK4, KIAA0408, CACNA1G, MCM3AP, CYP2A7, ELK1, CYP4F11, NEUROD2, TRIM62, HSF4, PDE4A, HTR1A, CERK, FGFR2, ADAM5, OTOF, TMC7, VPS50, FRAT2, TRPV5, ASCL3,
PRKCG, LOC389906, DOHH, B3GNT3, STRN, FGF17, LAMA1, ULBP1, KRT84, ADAM7, ACKR5, KIF26B, LARP4B, PREX2, ROBO3, FNDC8, SUMO4, KIR2DS3, CCDC57, RTF1, CC2D1A, PDE4C, TCP10L3, DENND6B, SMIM8,
SP1, BTRC, ZPR1, BAZ2A, RPS17, ZNF154, CYP2C8, CEACAM3, DRD4, PAK5, RUNX2, SLC49A3, LINC01565, MUSK, ATF7IP, ONECUT1, GDPD2, CTPS2, CACNA1C, EFR3B, PVT1, LOC100093698, GOLGA8G, MRM1, FER1L4,
ZNF460, L3MBTL1, FAM215A, AMELY, PRDM14, C5AR2, CBX8, ZNF287, SCN1B, ZSWIM1, MEX3D, GSTCD, PUS3, PRKAB2, SPRED2, PROP1, COQ8B, RNFT1, GIPR, ATF7, CARD14, GEMIN4, ATP6V0A2, ZNF471, PDE3A,
ZNF814, BEST1, SPIDR, PRKACG, BTNL2, ABCG4, TNFSF11, GGA1, GRIN2C, LOC157627, ZNF362, CYP2D6, ASIP, RNF122, MYO3A, GRIK5, KXD1, MASP2, GPX5, KCNJ3, ATP5F1D, OR12D2, NEUROD4, LINC01558, MYH14,
RBPJL, WNT1, ZNF695, TMPRSS6, BICRA, EZH1, CNTLN, RAB40AL, TM9SF3, SLC2A4, KCNJ9, UNC5C, TFR2, MYT1, PCDH1, KIAA0509, TAS2R10, RNPEPL1, ZNF358, PRDM10, PRDM11, HCRTR2, GPATCH4, SLC4A5, OPRD1,
ZXDC, SEMA7A, GRIN2B, RBM34, MTAP, IFNA4, TSHZ2, ELL, RPL5, CLDN14, IQCB1, ZKSCAN8, ZNF235, OR11A1, OAZ1, SIGLEC6, CPNE6, PCDH11Y, NAG18, PAX4, TUBD1, ADAM22, ARR3, GRN, DDR1-DT,
MAGEB4, ADRA1A, PARD6A, BRS3, ZNF667, ZNF208, CSF2, BTN2A3P, SRPK2, HBP1, FLJ11710, IL17A, FABP2, GPLD1, CCZ1, NFX1, HOXB3, IGFLR1, APOE, AFF4, POM121L2, NOS1, INO80D, RPS6KA6, RPS28,
CAMLG, BCL2L11, CRYGA, PLEKHA6, RPS24, MED25, MAPK8, LATS1, CRISP1, GNB3, SPTBN4, TRDMT1, SLC25A30, NOL10, N4BP1, GPR162, CBLN1, NXPH3, STXBP5L, KIR3DX1, ANKRD36BP2, RFX3, CROCCP3, IFNA21, PRKG2,
MEF2D, ZNF780B, KLKB1, VIPR2, WDR55, LOC730227, FABP5, GRIK2, MPP2, LINC00652, C8B, OR1D2, C10orf95, ZNF562, CPTP, DAB1, MAU2, SEMA4C, CEP41, PPOX, DYNC1LI2, DCC, SYT12, ZFP69B, PON1

Down-regulated or lower (300):
RSPH6A, TYMS, EDN2, DOCK10, EXOG, TMEM115, RGS14, SMG6, GPR6, PPP2R3C, VPS26C, MKRN3, TLX2, TIMM9, RS1, SEC14L3, EIF4EBP1, CDADC1, LDLR, ADAM3A, MYO15A, SLIT3, NIPAL3, TP53AIP1, FANCC,
VPS54, CDK5R2, RHBDD3, AFG3L2, LMO7, PPARG, SNAP25, RAPSN, NACA2, IL17RC, OR10J1, USP7, RAB27A, ACAT2, LOC100130331, DMC1, MAP3K6, SMG7-AS1, CDKAL1, JPH3, SLC17A1, TMCO1, MKRN7P, TASOR, ERV3-2,
BCO1, PCM1, GP6, HMMR, AKIP1, CHRNB3, PHKA1, STK38L, SCFD1, TRPM3, SUN1, SNX6, EMC1, PRPF31, MTHFD2L, SPATA31F2P, CREB3L1, SRC, IL12RB1, ZNF639, XRCC3, MTHFR, H4C6, TAAR5, IL13RA1,
CAPN10, ROS1, CDC25B, MYCBP, HMG20B, OPA1, ABCB8, AKAP3, H2BC11, HABP4, DBP, PIGO, SNRPD1, MBL1P, MR1, B3GAT3, CYP2R1, NIPA2, GRK6, ZNF205-AS1, NUP214, MYH13, OXSR1, BEAN1, FAM204A,
UIMC1, CACNG5, SLIRP, SHMT1, C22orf31, RBBP9, SCIN, PAK4, DHRS7, OR2W1, MOS, VPS13D, LOC400084, OPRL1, DOK1, FASTKD5, OR2H1, FGFR4, DMAC2L, DRD2, FBXW10B, CD101, AP4S1, NLRP1, INTS14,
DHX35, MKRN2, CEP112, GUCY2D, GPR50, INSRR, SH2D4A, PPIL2, FLT3LG, CCP110, URB1, ELAC1, CDC14B, UTF1, CDKL5, LSM14A, ABCB6, DERA, CCL24, JPT2, KIDINS220, ZBTB14, ITGB8, RNF111, UBAP2L,
EPCIP, ANKLE2, SUPT7L, TAB1, TMEM80, SPTLC2, COPS7B, GUCA1B, TADA2A, AVP, BBS7, CSTF1, OR2B2, PPP4R3B, GP5, CAPN5, KIAA0586, LINS1, HKDC1, GAD2, TNFRSF8, POFUT2, OAZ3, LMAN2, RGS12,
GRTP1, PKNOX1, USP22, EIF4G2, INPP4A, ELP1, LSM5, SLC22A2, ADAM18, TEX11, ZNF268, KCNK13, NCR1, RAD51D, CORO7, RIN3, PRORP, MCUR1, MPPE1, OR7E24, ABCD2, TRMT61B, TOP3B, PVR, PDCD2,
ABCD4, KRT32, ZNF174, SPRYD7, PRKAG2, TNIP3, PICALM, EWSR1, MAMLD1, CDC20, SEMA6B, ILF3, ASMTL-AS1, ANAPC10, YY2, CLIP4, HAT1, ANGPT4, MCPH1, KIF15, DELEC1, RRP12, IFRD2, DCTN5, HCN2,
WNT2B, HSF2BP, TMEM222, PRDM16, LOC646934, FGF6, GIP, GRM1, RGR, GABRG3, TRAV8-3, SQLE, PTPN2, OR6A2, MRPS14, SPACA1, PTPN1, PKN1, CLCN5, DDX41, ACLY, RBL2, RPL39L, SNTG2, AGL,
MIOS, EEF1AKMT2, BBS4, METTL4, METTL5, MPZL1, SLC17A3, LPCAT3, MYH15, FKTN, PAK1, GRAP2, LOC644450, BCL2L10, RPL13P5, RIOK3, TBC1D29P, LOC100134713, SMURF1, ACACA, TMEM242, BCAP29, EVC, FH, POLR2A,
C1GALT1, TDRD1, CYLC1, KRTAP5-9, ARHGAP28, FSHR, CYTH1, CEP192, ABCC5, HLCS, AKAP8, KDM4D, GSN-AS1, PLCB3, SYNRG, SLC12A4, MAP1A, CCDC198, TCL6, STK16, RNF31, CPPED1, C2CD2L, ABCC1, FDPS

Gene set: CLIC4 knockdown 96h PC3
